# Megestrol_NCI-H661

Organism: Homo sapiens
Source: Harmonizome dataset Tahoe Therapeutics Tahoe 100M Perturbation Atlas
Set type: drug perturbation
Association: gene-drug perturbation associations by differential expression of gene following drug perturbation
Measurement: gene expression by RNA-seq

Megestrol perturbation in NCI-H661 cell line (Tahoe Therapeutics)

Increased expression (100):
- PEG10 (paternally expressed 10)
- ITGAV (integrin subunit alpha V)
- UACA (uveal autoantigen with coiled-coil domains and ankyrin repeats)
- PABPC1 (poly(A) binding protein cytoplasmic 1)
- MKI67 (marker of proliferation Ki-67)
- COL11A1 (collagen type XI alpha 1 chain)
- LAMC1 (laminin subunit gamma 1)
- HSP90AA1 (heat shock protein 90 alpha family class A member 1)
- TOP2A (DNA topoisomerase II alpha)
- THBS1 (thrombospondin 1)
- CDH19 (cadherin 19)
- CDH6 (cadherin 6)
- HNRNPU (heterogeneous nuclear ribonucleoprotein U)
- HSPD1 (heat shock protein family D (Hsp60) member 1)
- CENPF (centromere protein F)
- RPS2 (ribosomal protein S2)
- CKAP5 (cytoskeleton associated protein 5)
- EIF3A (eukaryotic translation initiation factor 3 subunit A)
- YWHAE (tyrosine 3-monooxygenase/tryptophan 5-monooxygenase activation protein epsilon)
- SPTBN1 (spectrin beta, non-erythrocytic 1)
- HSP90AB1 (heat shock protein 90 alpha family class B member 1)
- NPM1 (nucleophosmin 1)
- YWHAZ (tyrosine 3-monooxygenase/tryptophan 5-monooxygenase activation protein zeta)
- CKAP2 (cytoskeleton associated protein 2)
- NCKAP1 (NCK associated protein 1)
- PGAP1 (post-GPI attachment to proteins inositol deacylase 1)
- EEF2 (eukaryotic translation elongation factor 2)
- DST (dystonin)
- NFIA (nuclear factor I A)
- FAT1 (FAT atypical cadherin 1)
- LRPPRC (leucine rich pentatricopeptide repeat containing)
- STAG2 (STAG2 cohesin complex component)
- ELF2 (E74 like ETS transcription factor 2)
- FAM171B (family with sequence similarity 171 member B)
- HNRNPH1 (heterogeneous nuclear ribonucleoprotein H1)
- EEF1A1 (eukaryotic translation elongation factor 1 alpha 1)
- ATRX (ATRX chromatin remodeler)
- PTPN11 (protein tyrosine phosphatase non-receptor type 11)
- NOP58 (NOP58 ribonucleoprotein)
- EPRS1 (glutamyl-prolyl-tRNA synthetase 1)
- QKI (QKI, KH domain containing RNA binding)
- IPO7 (importin 7)
- SET (SET nuclear proto-oncogene)
- PPP1R12A (protein phosphatase 1 regulatory subunit 12A)
- ACSL3 (acyl-CoA synthetase long chain family member 3)
- SEMA3C (semaphorin 3C)
- ENAH (ENAH actin regulator)
- ZEB2 (zinc finger E-box binding homeobox 2)
- HNRNPA2B1 (heterogeneous nuclear ribonucleoprotein A2/B1)
- CCT5 (chaperonin containing TCP1 subunit 5)
- ZNF608 (zinc finger protein 608)
- MACF1 (microtubule actin crosslinking factor 1)
- FOXP2 (forkhead box P2)
- TPR (translocated promoter region, nuclear basket protein)
- FBXO11 (F-box protein 11)
- UTRN (utrophin)
- TPX2 (TPX2 microtubule nucleation factor)
- SF3B1 (splicing factor 3b subunit 1)
- BAZ1B (bromodomain adjacent to zinc finger domain 1B)
- RPL3 (ribosomal protein L3)
- CENPE (centromere protein E)
- PGK1 (phosphoglycerate kinase 1)
- WDR43 (WD repeat domain 43)
- APP (amyloid beta precursor protein)
- USP9X (ubiquitin specific peptidase 9 X-linked)
- RBMS3 (RNA binding motif single stranded interacting protein 3)
- RAPGEF2 (Rap guanine nucleotide exchange factor 2)
- IGF2R (insulin like growth factor 2 receptor)
- HSPA4 (heat shock protein family A (Hsp70) member 4)
- GOLIM4 (golgi integral membrane protein 4)
- BZW1 (basic leucine zipper and W2 domains 1)
- RAD21 (RAD21 cohesin complex component)
- HADHA (hydroxyacyl-CoA dehydrogenase trifunctional multienzyme complex subunit alpha)
- MATR3 (matrin 3)
- SMC3 (structural maintenance of chromosomes 3)
- HYOU1 (hypoxia up-regulated 1)
- SEMA3E (semaphorin 3E)
- YES1 (YES proto-oncogene 1, Src family tyrosine kinase)
- ECT2 (epithelial cell transforming 2)
- HNRNPDL (heterogeneous nuclear ribonucleoprotein D like)
- TPM3 (tropomyosin 3)
- KMT2E (lysine methyltransferase 2E (inactive))
- ARHGEF12 (Rho guanine nucleotide exchange factor 12)
- RPS7 (ribosomal protein S7)
- TBL1XR1 (TBL1X/Y related 1)
- POLR2B (RNA polymerase II subunit B)
- CDH10 (cadherin 10)
- TRPS1 (transcriptional repressor GATA binding 1)
- TPM1 (tropomyosin 1)
- DMXL1 (Dmx like 1)
- ALDH1A1 (aldehyde dehydrogenase 1 family member A1)
- GPC3 (glypican 3)
- GPCPD1 (glycerophosphocholine phosphodiesterase 1)
- RIMKLB (ribosomal modification protein rimK like family member B)
- WNK1 (WNK lysine deficient protein kinase 1)
- CDC73 (cell division cycle 73)
- ATAD2 (ATPase family AAA domain containing 2)
- BAZ1A (bromodomain adjacent to zinc finger domain 1A)
- TAX1BP1 (Tax1 binding protein 1)
- PRTG (protogenin)

Decreased expression (100):
VIM, CADM2, TMSB10, PTMA, RPS16, WSB1, COL3A1, COL1A2, RPL35A, ANKRD12, MYL12B, COL5A2, GALNTL6, MARCKS, IRF2BP2, LRRC4C, ISG15, RPS8, HMCN1, MDK, GNAS, TPT1, TMTC2, NEBL, HSP90B1,
ROBO1, KCTD16, B2M, MED13L, MEIS2, RAB1A, ZFAND3, HCN1, RPL23, HSPA5, PNRC1, RPS21, RPL5, CNRIP1, PBX3, RPL31, PLPP1, SQSTM1, KHDRBS1, SPAG9, CAVIN1, NR2F1, WASF2, PCDH7, USH2A,
RPS13, BACH2, PRAG1, SIPA1L3, SIK3, ARID4B, LYST, RPLP1, ATXN1, SBF2, SMURF2, NACA, RPS24, BMPR1A, S100A9, SRP54, ELAVL3, RASAL2, MAML2, RPL19, H1-0, USP25, EPHA5, MYL12A, GNB1,
FOXN3, ATXN2, TNS3, CLIP2, PRR16, ARL15, PCDH9, CFDP1, FAM177A1, EXOC4, SMG1, TANC2, USP34, CCT8, RBM20, MTHFD1L, LMNA, ZFP36L1, DDX18, DENND5B, MRTFA, TMEM87A, FTL, TRIO, UPP1
